Organism: Homo sapiens
Source: Harmonizome dataset LINCS L1000 CMAP Chemical Perturbation Consensus Signatures
Set type: small molecule perturbation
Association: gene-small molecule associations by differential expression of gene following small molecule perturbation
Measurement: gene expression by L1000 assay

Increased expression (201):
C9orf40, SYTL2, CYP2A13, ARMCX4, MRPL35, PUS7L, STEAP1B, ABCB7, QTMAN, PSRC1, PDSS1, CRYGB, PURA, DHRS7B, APIP, PHACTR2, SCN7A, CD177, RAG2, ACAP1, PTCD3, BCCIP, TIMM8A, CENPN, GUCA2A,
CDKL1, GUCA2B, RABEP1, RBBP9, SLC26A2, MGAT4A, PTPRCAP, CDC7, HHLA2, POLR2F, FASTKD1, ENTR1, FABP5, LINC00939, SYNCRIP, WDR3, NSUN6, CTSC, AQP8, HSD3B2, ARHGAP15, CDX2, LY6G5C, RANBP1, SACS,
NCR3, GLMN, SULT1B1, TDRD1, VAMP5, RNASEH2B, TAF1B, RARRES1, WIPF1, KIAA0586, TRMT9B, TMEM147-AS1, GALR1, KRT24, SEPHS1, DENND1B, MIS18A, MNX1, NUBP1, SNHG3, ENSA, CAB39L, CHST11, PHLPP2, MAK16,
GPR65, PDE6A, CD3G, ADAMDEC1, DIMT1, SNORA21, KLRG1, OTUD7B, CEP295, BAG2, COQ3, TAAR3P, EIF2B3, NDUFAF4, TRIM14, PRKD3, TFB1M, DLEU1, H4C1, LSM14A, CD1E, CBFB, HARS1, NOP16, CDC123,
RPIA, GTF3C4, TIMCC, RITA1, LINC02249, MTHFR, TMPRSS2, ATP5F1C, FOXE1, SFXN1, CRHR1, FAM114A2, FOXL1, BMP3, GOT2, KIF18B, FPR3, H2BC3, EIF2B1, SUV39H2, FLT3LG, KRT20, ZNF43, FAM234B, SLC19A4P,
SHQ1, SDHAF1, ORC2, CD1B, PDE8B, GPD1L, EMC9, MRPL22, ARHGAP12, KRR1, VANGL1, CZIB, MAPKAPK3, ABL1, IL26, TXLNG, TCEAL1, ANAPC1, DEPDC1, APOC1, CNGA3, LRRC75B, RNF8, MLX, SPDL1,
TAS2R9, EXOG, CIB1, CENPX, H2BC13, NDUFAF5, ATAD5, MOB1A, DYRK4, PLA2G3, MRAS, APOBEC3B, SNRPG, CCNB1, TNMD, RABEPK, MS4A12, TFDP1, HLA-DRA, ROCK2, SLC7A6, SYCP2, KPNA3, IL18R1, HMGB1,
CARD9, NKX3-2, C3orf18, EXOSC2, UCHL5, SLC9A3, XPO4, SNRPB, NOC3L, NRAS, KIF23, DDX31, H2BC15, HK2, ATP8B4, RAD51C, SPIN2A, DARS2, ZNF85, EPS15L1, CD72, C1QA, GEMIN6, GLIPR1, BCAP29,
FKBP5

Decreased expression (162):
HSP90B2P, ITGB5, CBR1, STK25, SPTBN2, IER5, CD200, TSC22D3, FARP2, LIG1, HSPA6, ARID5B, TRIB1, LRPAP1, THBS2, PELI1, MEF2D, KIF3B, ZNF419, CDV3, NFIL3, SMARCD2, SNRK, BHLHE40, SLC38A2,
PPP1R15A, RAB17, TBC1D8, SREBF2, RNF19B, DDIT4, TPT1, BACH1, DAPP1, HLX, HSPA1A, PFKFB3, RNMT, TLE4, GARS1, DUSP6, RAD9A, STX1A, TFAP2A, SPRY1, GABARAPL1, LAMP5, ATXN1, RND3, SLC30A1,
NUP62, PLCB1, ETS2, SLC3A2, ZNF408, PRKD2, NAMPT, DCAF11, KIF17, PLXNA2, ATG3, AP5Z1, EGR3, CCNG2, FKBP2, PSAP, BCL9, SLC12A9, PGRMC2, STX3, TJP3, SERPINE2, HDLBP, JMJD1C, ACVR1,
LRRC8E, HBP1, MCM2, RASSF7, SYF2, PTGS2, AGFG1, SLC35A2, ATF3, CELSR2, FBXW12, ADGRA2, SIAH2, INSIG1, TMEM151B, ZNF611, YTHDF2, UBN1, MCL1, TUFT1, HMGCS1, THAP9-AS1, ATP6V1B2, ADAMTS1, PRR36,
DOHH, PDYN, ZNF768, TMEM97, PIPOX, SYN1, NRIP1, ZNF212, HTR2A, SPTLC2, KLF6, RETREG2, AKAP17A, FBXW7, CX3CR1, MNT, PSAT1, KCNMB3, ZFP36L2, MTMR3, BLCAP, TTN, ZNF160, KIAA0040, ZXDC,
NRGN, COL15A1, KLK10, AREL1, GOLGA2, HDAC5, CLEC11A, ATG13, RPS27, SLC7A11, TRIM26, STARD5, LMCD1, ALDH4A1, DUSP4, XBP1, CEMIP2, GCC1, EGF, RGS7, EML2, ZNF394, CHST1, CHSY1, PTGIR,
COL17A1, MAP3K9, ZNF350, IFNB1, ACRV1, INHBA, PTK2B, PEG10, TUBA4A, TSEN34, ZFPM2, AKAP8L

Gene list: BRD-K43390080
